# BE-13-XC52_0.1uM

Organism: Homo sapiens
Source: Harmonizome dataset NIBR DRUG-seq U2OS MoA Box Gene Expression Profiles
Set type: drug perturbation
Association: gene-drug perturbation associations by differential expression of gene following drug perturbation
Measurement: gene expression by RNA-seq

Dose=0.1uM, Indolo[1,2-a]quinazolin-5(6H)-one, 7-(1H-tetrazol-5-ylmethyl)-(9CI), NAD+ ADP-Ribosyltransferase (poly(ADP-ribose)polymerase.  PARP) Inhibitors targeting PARP1 (Novartis, 9904988)

Increased expression (57):
APRT, RPS27, UBA52, FAU, LDHB, RPS16, UBC, RPL36, RPLP1, PPDPF, CRYAB, C19orf33, RPL18A, RPLP2, SSR4, PTRHD1, RPS14, MYL2, PSMD12, RPS29, RPL30, RPS18, PHPT1, RPL38, NDUFAF8,
S100A2, RPL18, RPS10, S100A6, RPS3, NDUFA9, RPL37A, ATP5MF, RPL23, ATP6V0E1, RPL19, UQCR11, RPS11, CD8A, RPS7, XKR7, NDUFA11, IFI27L2, RPS19, ATOX1, ANAPC16, RPL13A, RPP21, RPS21, RPL35A,
RPL31, SERP1, RPS15, UQCRFS1, UQCR10, ZNF90, CSNK2B

Decreased expression (20):
HNRNPAB, ZNF740, DHRS2, SDF4, PROC, PKM, HENMT1, CLU, CKAP5, JDP2, SPATA2L, PPM1G, HOOK2, TXNDC5, BCL2L1, CSTF1, SH3GLB2, NOC2L, POMT2, SYNCRIP

Link: https://pubchem.ncbi.nlm.nih.gov/compound/9904988
